Organism: Homo sapiens
Source: Enrichr library LINCS L1000 Chem Pert
Set type: genes differentially expressed after treatment with a drug or compound
Resource: https://clue.io/

Up-regulated or higher (16):
ADCK2 AKR1C1 ALDH1A3 ASAP2 CUL9 FASTKD1 H3C11 HMOX1 IER3IP1 IGFBP1 IGFBP2 KHSRP MBNL1 NPM1 NRIP1 SLC22A1

Down-regulated or lower (41):
- CD7 (CD7 molecule)
- TAX1BP1 (Tax1 binding protein 1)
- DUSP3 (dual specificity phosphatase 3)
- BLOC1S1 (biogenesis of lysosomal organelles complex 1 subunit 1)
- SMARCA4 (SWI/SNF related BAF chromatin remodeling complex subunit ATPase 4)
- CCL13 (C-C motif chemokine ligand 13)
- LSR (lipolysis stimulated lipoprotein receptor)
- MTCL1 (microtubule crosslinking factor 1)
- PIGH (phosphatidylinositol glycan anchor biosynthesis class H)
- BACE2 (beta-secretase 2)
- LHCGR (luteinizing hormone/choriogonadotropin receptor)
- XK (X-linked Kx blood group antigen, Kell and VPS13A binding protein)
- P2RY14 (purinergic receptor P2Y14)
- FUBP1 (far upstream element binding protein 1)
- ARHGEF18 (Rho/Rac guanine nucleotide exchange factor 18)
- GRIN1 (glutamate ionotropic receptor NMDA type subunit 1)
- ANKRD12 (ankyrin repeat domain 12)
- PRELP (proline and arginine rich end leucine rich repeat protein)
- KCNMA1 (potassium calcium-activated channel subfamily M alpha 1)
- IDH3A (isocitrate dehydrogenase (NAD(+)) 3 catalytic subunit alpha)
- TICAM1 (TIR domain containing adaptor molecule 1)
- TMCO1 (transmembrane and coiled-coil domains 1)
- RBCK1 (RANBP2-type and C3HC4-type zinc finger containing 1)
- DLG1 (discs large MAGUK scaffold protein 1)
- RAI14 (retinoic acid induced 14)
- CASP2 (caspase 2)
- ZNF329 (zinc finger protein 329)
- GABBR2 (gamma-aminobutyric acid type B receptor subunit 2)
- GNPAT (glyceronephosphate O-acyltransferase)
- AKAP8L (A-kinase anchoring protein 8 like)
- DBR1 (debranching RNA lariats 1)
- ACVR1 (activin A receptor type 1)
- HESX1 (HESX homeobox 1)
- IPO9 (importin 9)
- ALPK1 (alpha kinase 1)
- GRM2 (glutamate metabotropic receptor 2)
- ADSS2 (adenylosuccinate synthase 2)
- P2RY2 (purinergic receptor P2Y2)
- AP2S1 (adaptor related protein complex 2 subunit sigma 1)
- AFG3L2 (AFG3 like matrix AAA peptidase subunit 2)
- FUT9 (fucosyltransferase 9)

Gene set: CPD001 MCF7 6H-debrisoquin sulfate-10.0
